Gene set: Ipatasertib_SNU-423
Species: Homo sapiens
Database: Harmonizome dataset Tahoe Therapeutics Tahoe 100M Perturbation Atlas
Description: Ipatasertib perturbation in SNU-423 cell line (Tahoe Therapeutics)
Set type: drug perturbation
Association: gene-drug perturbation associations by differential expression of gene following drug perturbation
Measurement: gene expression by RNA-seq

Increased expression (100):
KCNMA1, SPARC, MYOF, SCD, CD44, ASPH, FRMD4A, MAGI2, DST, TIMP2, ATXN1, ZMIZ1, RPS12, SMYD3, COL6A3, EEF2, PHF3, MBNL1, EDIL3, AGAP1, IMMP2L, VCL, ATRX, RHOBTB3, FLNA,
ZSWIM6, IGFBP7, EXT1, SYNJ2, NAP1L1, ENO1, ANKRD28, SEPTIN9, GBE1, WWTR1, PRELID2, TBC1D8, BICC1, BPTF, MBNL2, RPL5, TGFBI, AKAP9, GRIN2A, SLC35F3, CDK19, ZNF292, ANXA2, LDHA, NAV2,
SMAD3, LYST, PSD3, RPS6, RAD51B, RPL9, ZNF608, ERBIN, TNRC6B, TNS3, ARHGEF3, UTRN, RPL37A, OGA, NXN, EEF1A1, RUNX1, PLPP4, ANKS1B, FLNB, RPL7A, LPP, EGFR, TBC1D5, COL5A1,
LRRC7, FNIP1, LRRFIP1, RPS3, TENT5A, MBD5, MLPH, CRIM1, MYH9, PRKCA, ARID1B, RPL13A, ZNF638, UACA, TRERF1, HERC4, RPS25, SVIL, N4BP2L2, RPS2, IRF2BP2, VEGFA, PARD3B, CDK13, INTS6

Decreased expression (100):
- SOD2 (superoxide dismutase 2)
- FN1 (fibronectin 1)
- IER3 (immediate early response 3)
- NAMPT (nicotinamide phosphoribosyltransferase)
- TMSB10 (thymosin beta 10)
- GLIS3 (GLIS family zinc finger 3)
- SERPINE1 (serpin family E member 1)
- AKAP12 (A-kinase anchoring protein 12)
- HSPA5 (heat shock protein family A (Hsp70) member 5)
- FNDC3B (fibronectin type III domain containing 3B)
- ELL2 (elongation factor for RNA polymerase II 2)
- STAT1 (signal transducer and activator of transcription 1)
- IFIT3 (interferon induced protein with tetratricopeptide repeats 3)
- IQCJ-SCHIP1 (IQCJ-SCHIP1 readthrough)
- PAPPA (pappalysin 1)
- RIGI (RNA sensor RIG-I)
- CXCL8 (C-X-C motif chemokine ligand 8)
- FTH1 (ferritin heavy chain 1)
- EGR1 (early growth response 1)
- MARCKS (myristoylated alanine rich protein kinase C substrate)
- IGFBP3 (insulin like growth factor binding protein 3)
- HSP90B1 (heat shock protein 90 beta family member 1)
- PARP14 (poly(ADP-ribose) polymerase family member 14)
- PTMA (prothymosin alpha)
- RND3 (Rho family GTPase 3)
- IFIT2 (interferon induced protein with tetratricopeptide repeats 2)
- ZNFX1 (zinc finger NFX1-type containing 1)
- RAI14 (retinoic acid induced 14)
- ZFP36L1 (ZFP36 like 1 zinc finger CCCH-type)
- HDAC9 (histone deacetylase 9)
- INHBA (inhibin subunit beta A)
- ATP13A3 (ATPase 13A3)
- ICAM1 (intercellular adhesion molecule 1)
- IFI6 (interferon alpha inducible protein 6)
- IL6 (interleukin 6)
- MX1 (MX dynamin like GTPase 1)
- IFIH1 (interferon induced with helicase C domain 1)
- MAP1B (microtubule associated protein 1B)
- PGK1 (phosphoglycerate kinase 1)
- NFKBIZ (NFKB inhibitor zeta)
- DENND5A (DENN domain containing 5A)
- RBM39 (RNA binding motif protein 39)
- BTG1 (BTG anti-proliferation factor 1)
- TNIP1 (TNFAIP3 interacting protein 1)
- SDC4 (syndecan 4)
- MORF4L2 (mortality factor 4 like 2)
- IFITM3 (interferon induced transmembrane protein 3)
- JUN (Jun proto-oncogene, AP-1 transcription factor subunit)
- DIAPH2 (diaphanous related formin 2)
- RAI1 (retinoic acid induced 1)
- UBA6 (ubiquitin like modifier activating enzyme 6)
- CADM1 (cell adhesion molecule 1)
- WTAP (WT1 associated protein)
- SAMD9 (sterile alpha motif domain containing 9)
- PLSCR1 (phospholipid scramblase 1)
- SEC24A (SEC24 homolog A, COPII component)
- SLC38A1 (solute carrier family 38 member 1)
- TMSB4X (thymosin beta 4 X-linked)
- SPAG9 (sperm associated antigen 9)
- CLMP (CXADR like cell adhesion molecule)
- RTN4 (reticulon 4)
- UBE2E2 (ubiquitin conjugating enzyme E2 E2)
- CREB5 (cAMP responsive element binding protein 5)
- TNNC1 (troponin C1, slow skeletal and cardiac type)
- ADM (adrenomedullin)
- IFITM1 (interferon induced transmembrane protein 1)
- PLOD2 (procollagen-lysine,2-oxoglutarate 5-dioxygenase 2)
- TMEM263 (transmembrane protein 263)
- IRAK2 (interleukin 1 receptor associated kinase 2)
- CALR (calreticulin)
- ACSL4 (acyl-CoA synthetase long chain family member 4)
- PTPN12 (protein tyrosine phosphatase non-receptor type 12)
- EIF4A1 (eukaryotic translation initiation factor 4A1)
- KYNU (kynureninase)
- KDM3A (lysine demethylase 3A)
- ARFGAP3 (ARF GTPase activating protein 3)
- RRBP1 (ribosome binding protein 1)
- PNRC1 (proline rich nuclear receptor coactivator 1)
- TFPI2 (tissue factor pathway inhibitor 2)
- CRY1 (cryptochrome circadian regulator 1)
- SP100 (SP100 nuclear body protein)
- RAB7A (RAB7A, member RAS oncogene family)
- P4HA1 (prolyl 4-hydroxylase subunit alpha 1)
- VIM (vimentin)
- NPM1 (nucleophosmin 1)
- RNF213 (ring finger protein 213)
- HSP90AB1 (heat shock protein 90 alpha family class B member 1)
- DDX60L (DExD/H-box 60 like)
- BASP1 (brain abundant membrane attached signal protein 1)
- TUBB (tubulin beta class I)
- PNPT1 (polyribonucleotide nucleotidyltransferase 1)
- ISG15 (ISG15 ubiquitin like modifier)
- STC1 (stanniocalcin 1)
- ARF4 (ARF GTPase 4)
- SAMD9L (sterile alpha motif domain containing 9 like)
- TRIM22 (tripartite motif containing 22)
- WDR45B (WD repeat domain 45B)
- C3 (complement C3)
- MX2 (MX dynamin like GTPase 2)
- TRA2A (transformer 2 alpha homolog)
